Experiment: NFKB1 INACTIVATION HUMAN GSE20667 CREEDSID GENE 2573 DOWN
Species: Homo sapiens
Database: ChEA3 benchmark signatures
Content: genes that go down after a single transcription factor is knocked out, knocked down or overexpressed (GEO study)

Genes (308):
ADA, AIF1, AKR7A2, ALDOA, ANAPC16, ANKRD20A9P, ANP32B, APEX1, ARHGAP15, ARHGDIB, ARPC2, ARPC3, ATOX1, ATP2A3, ATP5F1E, ATP5MC2, ATP5ME, ATP5MF, ATP5MG, ATP5MK, ATP5PB, ATP5PD, ATP5PF, ATP6V0E2, B4GALT5,
BAG6, BOLA3, BORA, BPTF, CCNB1, CCNI, CD3D, CD48, CD99, CDC25B, CDK2AP1, CDKN1B, CDKN2C, CDKN3, CHD4, CHMP1A, CIAO2A, CKS2, COMMD6, COX4I1, COX5A, COX5B, COX6A1, COX6B1, COX7A2,
COX7B, COX7C, COX8A, COXFA4, CSNK2B, CSTB, CTR9, CUEDC2, CXCR4, DCAF6, DCTN3, DDT, DDX17, DDX39A, DDX5, DLGAP5, DMAC1, EAPP, EDF1, EEIG2, EIF3K, EIF4A1, ELOB, EVL, FAM8A1,
FIBP, FTH1, FTH1P5, FTL, FTX, GABARAP, GABARAPL2, GADD45A, GET1, GLYR1, GMFG, GNAS, GNB2, GNG5, GPX1, GPX4, GSTO1, GSTP1, H2AC6, H2AZ2, H2BC12, H3P6, HDAC1, HDHD2, HES4,
HINT2, HLA-A, HLA-C, HMGN3, HNRNPA0, HNRNPA2B1, HP1BP3, HSD17B10, HSPA1A, HSPA8, HSPE1, ICAM2, ID3, IFI16, IL10RB, ITM2B, KANSL1, KGD4, KIF14, KIF18B, KIF20A, KLHDC2, LAMTOR2, LAMTOR4, LINC01003,
LPCAT1, LRRC37A2, LYSET, MAGED1, MAGED2, MAGEH1, MAPK1IP1L, MARCKSL1, MEA1, MEN1, MEPCE, MICU2, MIEN1, MIF, MIR1244-3, MIR181A2HG, MLLT11, MOAP1, MRPL53, MRPS33, MRPS6, MSRB2, MT-ND4, MYD88, MYL12B,
MYL6B, MZT2A, NAA38, NACA, NAP1L2, NAXD, NAXE, NDFIP1, NDUFA11, NDUFA13, NDUFA3, NDUFB1, NDUFB11, NDUFB4, NDUFS5, NDUFV2, NEDD8, NEK7, NHERF1, NLGN4X, NME1-NME2, NORAD, NOTCH2NLA, NPIPB5, NUCB2,
NUF2, OST4, PAN3, PARK7, PCBP1, PEBP1, PET100, PFDN4, PFDN5, PFN1, PHB2, PIGP, PKD1P1, PNMA1, POLR2J, POLR2L, POP5, PRDX5, PRPF8, PRR11, PSMA7, PSMB1, PSMB3, PSMB4, PSMD10,
PSMD8, PSME1, PSRC1, PTMA, PTTG1, RBM23, RBX1, RCN2, RGS19, RNASEK, RNF145, RNF181, ROMO1, RPL12, RPL14, RPL17, RPL19, RPL23A, RPL26, RPL27A, RPL28, RPL29, RPL30, RPL31, RPL32,
RPL36, RPL36A, RPL36AL, RPL6, RPL7A, RPLP2, RPS11, RPS14P3, RPS15, RPS18, RPS20, RPS24, RPS26, RRAGA, RUNX1-IT1, SASH3, SATB1, SEC31B, SEC61G, SEM1, SEPTIN9, SETD1B, SF3B5, SH3BGRL3, SLC12A7,
SLC25A6, SLC5A3, SLIRP, SMIM26, SMS, SNRPB2, SNRPD2, SOD1, SPCS1, SPNS1, SRP14, SRSF5, SRSF9, SSR2, SSR4, STMN3, STUB1, SUMO2, TAF10, TAF7, TALDO1, TCEAL8, TIMM8B, TMBIM4, TMEM256,
TMEM258, TMSB10, TMSB4X, TOMM6, TRBC1, TRIM28, TRMT112, TSTD1, TUBA1A, TUBA1C, TUBB4B, TXN, UBA52, UBE2S, UBE4A, UBL5, UBLCP1, UBQLN2, UCP2, UQCR10, UQCR11, UQCRB, UQCRH, UQCRQ, USP11,
UXT, VPS28, WBP2, WDR83OS, YWHAB, ZBTB18, ZBTB44, ZNF91
